CPC017 A549 6H-roscovitine-10.0
Homo sapiens, Enrichr library LINCS L1000 Chem Pert

Set type: genes differentially expressed after treatment with a drug or compound
Resource: https://clue.io/

Up-regulated or higher (60):
LCN2, RMC1, MARS1, BFSP2, DOT1L, DNTTIP2, EPHA3, RETREG2, FOXN1, TNFSF13, HLTF, FOXC2, UGDH, GFAP, RASGRF1, CPNE6, CD80, DMWD, BABAM2, ITCH, MCOLN1, ITGB5, ATP2A3, STX1A, ARMCX6,
ARHGAP26, CTRL, COPS7B, DAP, ITGB2, ADAP1, LIMCH1, SLC14A2, ERCC5, NPR1, COLGALT2, AOX1, GALR2, CYP51A1, INTS3, AGL, AHCYL2, ATP2B1, CNOT6, HNRNPL, ADGRE5, KLK8, FGA, WASHC3, ALG12,
DDB2, FBXO24, TANC2, EDEM3, P2RY2, CD3E, LSM14A, DIPK2B, FGFR4, IL13RA1

Down-regulated or lower (68):
AASDHPPT ACKR2 ADAM28 AGK ALDH4A1 APOC1 ATP5MJ AURKA B3GALT1 BECN1 BIRC3 BLZF1 BNC2 BTD CCDC40 CD47 CD63 CDC42 CLCA2 COPZ2 CORO1A CRYGB CRYGC CSNK1G1 CSTF2T
CYP2C9 CYP39A1 CYP4B1 DIAPH1 DLG4 DYRK2 ELK4 ESRRA FBXW4P1 FOXD2 FOXO4 FPR2 FST FUT3 GLYAT H2BC14 HAX1 HSPH1 IARS2 IL1B ITGB5 KIF2C KLK10 MAMLD1 MELK
MFNG MTMR7 MYDGF NCKAP1 NIT1 OXCT1 PGRMC1 PSMA7 PSME2 RAB11B RNH1 SEC61A2 SMAD3 SMYD3 SNTB2 TCF3 XBP1 YJU2
